Organism: Homo sapiens
Source: Harmonizome dataset CM4AI KOLF21J CRISPRi Gene Perturbation Atlas
Set type: gene perturbation
Association: gene-gene perturbation associations by differential expression of gene A following perturbation of gene B
Measurement: gene expression by RNA-seq

Increased expression (252):
ARHGAP20, UBXN10, GPR179, TLR7, MAGIX, TTLL6, RLN3, FRK, C1orf146, CYP1A1, FAM90A1, SVEP1, HKDC1, PCDHB1, FAM3D, NTRK2, RASSF6, ITIH6, TERB1, CASQ1, ODAD1, MB, SERPINB3, CFB, MCUB,
ANGPTL8, JCAD, OIT3, PAX9, MPP4, OR2B6, TMEM191B, GSTM5, PRSS41, TNFRSF6B, FAM180A, CST9L, HEATR9, BSND, SPATA31A6, TM4SF20, TPH1, ANKRD22, CSNK2A3, LRG1, ETV3, PTK6, MUC22, COL15A1, LONRF3,
MYO1A, HMX3, NOTUM, BIRC7, SPRR1B, TRIM77, KCNMB1, SSTR3, LRRC63, GABRA4, GRIA2, XCL1, TAS2R19, MAP3K7CL, LOC124900192, CEACAM8, TMPRSS3, IQCF1, XKR3, GATA5, SDR16C5, HNF1B, FGFBP2, PCK1, FAM220A,
FOXN4, DRC11L, LITAFD, TUBB8B, ARMH2, TEX13C, DUSP29, SPATA46, CLDN14, PNLIPRP3, TCF23, NPFF, C1QTNF8, GGTLC2, WEE2, MEOX1, MS4A6E, PLVAP, XPNPEP2, FOXQ1, SLFN11, ENPP6, PEX2, DMP1, CFAP45,
HSPB6, CCDC92, LRIT3, ANXA13, CD48, ARF1, BBS9, WNT11, LILRA6, KRT17, SERINC4, C16orf78, CPA4, CPA2, MAB21L1, CGB2, RSPH10B, VWA3A, KCNN4, KAZALD1, GLOD5, TBC1D15, EVPLL, PCDHGB5, ZSCAN4,
RGSL1, TESPA1, CRYBB2, CLRN2, PKHD1L1, CYSLTR1, ISL2, CDK20, SLC22A24, PHGR1, KCNA5, PCDHAC2, WNT10B, LIF, ZNF300, TMEM255B, GOLGA8T, RIIAD1, SLC6A20, PENK, PRSS33, KLK12, SST, ASTL, PTPN20,
SNRNP200, RIPPLY2, LSMEM2, SIGLEC15, CDH17, PDK4, FGF10, POLI, RP1, ACSM1, DNAJC22, NXF2, ANKRD33, ALOX5AP, DNAJB5, TECRL, LRRC31, GH1, APOL3, HTR4, APOL6, ZNF648, ANKRD62, RHOJ, TCF21,
GPD1, TBC1D26, OR6B1, R3HDML, SPDEF, JPH4, C2CD2, HTRA3, IL18R1, NHLRC4, CCDC121, ARHGDIG, CEBPD, NAV2, SPINK8, HINFP, DPY19L1, UFD1, TBC1D1, APOB, IL16, GAB3, B3GNT3, CMKLR2, GATD3,
PMFBP1, RPAP3, ANKAR, C1orf105, PCDH19, HSD17B13, TP53I11, DAXX, CER1, MCF2L2, CANT1, TDRD6, CLCN7, KRT18, CCDC60, GALNT4, TAF7, QSOX1, SSBP4, SEC14L6, EPHA6, CTIF, AKR1C3, GOLGA1, NOS1AP,
KIRREL3, FSCN3, CFAP90, TMPRSS11E, ARMC6, SDF2, MT1G, GRIN2A, MAML2, EXOG, STOX1, GRPR, H4C11, ZFP69B, FYN, RYK, PYCR2, TMEM120A, ZBTB24, CYP3A5, TCEANC, AAAS, PTPRJ, FAM217B, RBMX2,
EEF2, GAB1

Decreased expression (117):
CALHM2, F2RL2, PRKCD, ZNF565, HCST, CA4, NFAM1, COL6A6, KCTD9, KCTD11, DYM, ZBED6, FAM181B, TLDC2, CACNG2, PSTPIP1, A1CF, NLRP1, OAF, TMEM215, MPL, RRP1B, ACAT1, ROBO4, UGT1A8,
PDYN, LHCGR, TBX20, ISM2, SNX3, ADAMTSL4, ZIC4, OR6A2, SMS, PLK5, NHLRC1, SP100, ARMC12, DACT3, OPRK1, HSP90AA1, RAG2, BTNL2, FCER1G, ACSL5, P2RX1, PFKL, TMEM190, EBF1, TNKS2,
HLA-DMB, CSNK2A2IP, NDP, YBX3, ZMYND15, VEGFD, NHERF1, NR6A1, DES, SYCP3, HES4, PLEKHN1, FRMPD2, PCMTD2, TCF7L1, NIP7, TUBGCP4, ANKRD29, AIMP2, ATRIP, GCLC, AJAP1, RPL9, EPB41L3, ACY1,
BABAM1, HSD17B4, ZNF787, CA3, PHF5A, TMEM51, USP15, MAGI2, MRPL17, PDCD2, SMC6, BMP7, SLC29A2, BST2, TRAFD1, VTA1, SAXO5, UBXN1, SH3BGRL2, EMD, PERP, KLHL2, LTO1, TTC21B, TUBA4A,
CAVIN3, SNRPD3, FREM1, SLC67A1, PTPN23, CSF1, VOPP1, WLS, CPD, COL10A1, NUDT12, MAP7, PCYT1B, TRIM26, TZMP1, FST, HMGB1

Gene list: CRLF3
cytokine receptor-like factor 3. This gene encodes a cytokine receptor-like factor that may negatively regulate cell cycle progression at the G0/G1 phase. Studies of the related rat protein suggest that it may regulate neuronal morphology and synaptic vesicle biogenesis. This gene is one of several genes located in the neurofibromatosis type I tumor suppressor region on the q arm of chromosome 17, a region that is subject to microdeletions, duplications, chromosomal breaks and rearrangements. Alternative splicing of this gene results in multiple transcript variants. Related pseudogenes have been identified on chromosomes 2 and 5. [provided by RefSeq, Aug 2012] (NCBI Entrez Gene Database, 51379)
